Set: Shared Pparα Adipocyte Thermogenic GSE144490 1
Species: Mus musculus
Database: Enrichr library RNAseq Automatic GEO Signatures Mouse
Study: GSE144490
Set type: genes differentially expressed between conditions of a GEO RNA-seq study

Up-regulated or higher (250):
1700056E22Rik, A930018P22Rik, Abcg1, Acaa1b, Acads, Accsl, Acot12, Acot8, Acp5, Adam12, Adamts12, Adamts17, Adamts4, Adcy5, Aldh3b2, Alox12, Amer1, Angptl3, Angptl4, Ankrd50, Anxa2, Aplnr, Aqp7, Arhgdig, Arhgef37,
Arhgef6, Armcx1, Armcx4, Armcx6, Arsb, Arxes1, Arxes2, Atg7, Atp6v1c2, B4galnt2, Bahcc1, Bcat2, Bhlhb9, Bmal1, Bmp3, Btnl4, C1qtnf6, Cars2, Casp8, Cdc25a, Cdca7l, Cenpf, Cfap91, Chrna2, Chst11,
Cidec, Cldn1, Cldn5, Col10a1, Col27a1, Col6a3, Cox6b2, Cpa3, Cpne5, Ctsz, Cxcl9, Cyp1b1, Cyp4b1, Cyp4f17, Dapk1, Dcaf4, Ddx28, Dhrs7b, Dhrs9, Dlgap1, Dpysl4, Dram1, Dtx2, Dtx3l, Dtx4,
Dusp5, E2f1, E2f2, Elovl3, Emc9, Ephb2, Ephx2, Esrp2, Fabp3, Fabp5, Fam110d, Fam131c, Fam184a, Fam217a, Fam222a, Ffar2, Fgf10, Fgf9, Flacc1, Fnbp1, Fndc5, Fndc8, Fsd2, Fzd3, Gfer,
Glcci1, GM28046, Gm6166, Gng2, Gpat3, Gpx7, Grip1, Gys2, H2ac19, H4c8, Hapln3, Hebp2, Hpdl, Hsd17b14, Igsf10, Il1rn, Ipo9, Kank1, Kcnc2, Kcnd2, Kctd12, Kif11, Kifc1, Klf10, Krt36,
Krt79, Lbh, Lgals3bp, Lhfpl2, Lipa, Loxl1, Lrfn3, Lrp8, Lrrc39, Ltbp1, Ltc4s, Lypd1, Map2k5, Map3k9, Mcph1, Mecr, Megf10, Mest, Mgst2, Mki67, Mlycd, Mmp28, Mrap, Mrnip, Mrps18a,
Myh10, Nabp1, Nedd4l, Nfe2l3, Nkain1, Npnt, Npr3, Nt5dc2, Nudt1, Nup210, Oaf, Olfm2, Or2v2, Osbpl6, Palmd, Pbld2, Pbx4, Pde4b, Pex16, Pigl, Pik3r5, Pimreg, Pja1, Pla2g2e, Pld6,
Ppfibp1, Ppic, Ppp1r1a, Prkag2, Prlr, Psat1, Psd3, Psme1, Ptk2b, Qdpr, Rab20, Rasa3, Rasgef1b, Rasl10a, Rdh16, Rflnb, Rims2, Rita1, Rnf122, Rps6ka1, Rrm2, Rundc3a, Ryr2, Sema3c, Serpinf1,
Sgk2, Sgo2a, Sirpa, Slc25a34, Slc2a9, Slc35f4, Slc36a2, Slc39a8, Slc41a2, Slc4a11, Slc60a2a, Slc6a12, Slc6a13, Slc7a10, Slitrk4, Snn, Susd1, Susd4, Svep1, Tbc1d8, Tdrp, Tenm2, Tenm4, Tiam1, Tlcd5,
Tm6sf1, Tmem120a, Tmem131l, Tmem245, Tmem273, Tmem45b, Tmem64, Tmem82, Tmem86a, Tmem97, Tnfrsf23, Top2a, Tpx2, Trim59, Tshr, Tspan15, Ttc39b, Upp1, Vil1, Vsir, Wipf3, Wwc1, Xrcc3, Ypel2, Zfp608

Down-regulated or lower (250):
Abca6, Abca8a, Acot1, Adprhl1, Agap2, Agtrap, Ahctf1, Akap5, Aldoc, Angptl8, Ankrd13d, Apbb1, Aph1b, Aqp1, Ass1, Atf4, Atp1a3, Bbln, BC021614, BC028528, BC029214, Bcl2l15, Bicd2, Bmp5, Bmyc,
Btla, C1qtnf2, C1qtnf9, Ca11, Ca14, Cacna1a, Camk2b, Catsperg1, Ccdc170, Ccdc57, Ccdc80, Ccdc85a, Ccp110, Cd163, Cd200, Cdh19, Cdh23, Cdpf1, Cep97, Chd9, Chka, Chn1, Ciart, Cib4, Clca3a1,
Clic5, Clu, Col6a6, Cpm, Crispld2, Cxcl14, Cyp27a1, Cyp2b10, Cyp2f2, Cytl1, Dbp, Dclre1b, Dcn, Dcun1d3, Defb42, Dio2, Gpt, Ecm2, Eeig2, Efemp1, Ehd3, Elmod1, Elovl6, Ephb6, Epn2,
Fam107a, Fbp1, Fbp2, Ffar4, Fgf11, Fhod3, Fkbp5, Fmo2, Foxo1, G0s2, Gabra2, Galr1, Gm7468, Gm826, Gm9956, Golga7b, Gpm6b, Gpx3, Grb14, Gstm1, Gstm2, Gstt1, H2-Q10, H4c14, Hdac11,
Hecw2, Hey2, Hoga1, Hopx, Hp, Hpcal4, Hr, Hsd11b1, Hsd3b7, Hspb8, Ifitm2, Ift27, Igf2, Igfbp3, Igfbp6, Ip6k2, Isyna1, Itgb5, Jaml, Kcna5, Kcp, Khk, Kif3c, Klf13, Klhl17,
Kng2, Lancl3, Lgals9, Lgi2, LHFP, Lin7a, Lrrc74b, LTO1, Mafb, Maff, Map2k6, Map3k6, Mapk8ip1, Mapt, Matn2, Max, Mbd1, Mbd2, Mettl28, Mfsd2a, Mgp, Mllt3, Mr1, Mt2, Mtss1,
Mturn, Nepn, Nfil3, Npm2, Nrbp2, Ntrk3, Nupr1, Odad4, Ogfrl1, Orm1, Orm3, Otof, P4ha1, P4ha2, Pdcd4, Per1, Per2, Per3, Phf7, Pid1, Pitpnc1, Pla1a, Pla2g4b, Pls3, Plxdc2,
Pnp, Pold4, Ppp1r3c, Prodh, Prrg3, Ptgds, Ptger3, Pth1r, Pmp22, Rab6b, Rasd1, Rdh11, Recql4, Rgcc, Rgs5, Rhob, Ripk4, RP23-41B18.5, Rras, Scara5, Scn7a, Sdc2, Sdc4, Sec14l1, Sla,
Serpina3c, Serpina3n, Serpine2, Serpini1, Sesn1, Slc10a6, Slc26a10, Slc29a1, Slc2a5, Slc49a3, Slc4a8, Slc5a6, Smoc2, Snta1, Spaca6, Sparcl1, Sptbn5, St6galnac5, Stambp-ps1, Stxbp6, Sybu, Syn2, Sytl1, Tagap1, Tef,
Tent5a, Tgfbi, Timp4, Tlcd3b, Tle3, Tmem243, Tmem255b, Tnfsf13, Trabd2b, Trp53bp2, Trpc1, Tsc22d3, Tsku, Tspan4, Ttll4, Ugt1a6a, Usp2, Vat1l, Vezf1, Vim, Wee1, Zfp185, Zfp607b, Zfr2, Zzz3
